# Genes Changed In Inferior Olive Of 5 Week Old ATXN1[82Q] Vs WT GSE122099

Organism: Homo sapiens
Source: Enrichr library HDSigDB Human 2021
Set type: gene signatures collected for Huntington's disease research
Resource: https://www.hdinhd.org/

Genes (78):
DIO2, FZD7, PRX, AEBP1, FMOD, HSPG2, MYO7A, MICOS10-NBL1, FBLN1, BAIAP2L1, DSP, SLC5A7, VIM, DCN, IFITM1, COL3A1, FXYD1, PERP, MFAP4, ISLR, BMP6, BGN, GJB2, PI16, STRA6,
COL1A2, MYOF, PLXNB2, LAMB1, COL6A2, NEFH, VWF, PCOLCE, MOXD1, NID2, FBN1, SGMS2, DYSF, ELN, SLC24A5, SLC4A10, ALDH1A2, IFITM2, GFAP, SEMA3B, KRT18, SUSD2, LOX, CP, CTSC,
IGF1, JUND, SPATA31F1, SYNE2, NEFL, FLNC, SERPING1, SLC16A2, LYZ, TGFB2, NBL1, BICC1, EZR, TRPV4, MRGPRF, TMEM237, MDFIC, NID1, PCDH9, LUM, PRELP, IFITM3, HBA2, SPATA31F2P, STK32A,
HBA1, A2M, CCN2

Study: GSE122099
